# Fumaric acid_A-427

Organism: Homo sapiens
Source: Harmonizome dataset Tahoe Therapeutics Tahoe 100M Perturbation Atlas
Set type: drug perturbation
Association: gene-drug perturbation associations by differential expression of gene following drug perturbation
Measurement: gene expression by RNA-seq

Fumaric acid perturbation in A-427 cell line (Tahoe Therapeutics)

Increased expression (100):
- EEF2 (eukaryotic translation elongation factor 2)
- PTMA (prothymosin alpha)
- HNRNPH1 (heterogeneous nuclear ribonucleoprotein H1)
- NLGN1 (neuroligin 1)
- HNRNPA2B1 (heterogeneous nuclear ribonucleoprotein A2/B1)
- CMIP (c-Maf inducing protein)
- EIF4B (eukaryotic translation initiation factor 4B)
- CALR (calreticulin)
- HSP90AB1 (heat shock protein 90 alpha family class B member 1)
- RPL23 (ribosomal protein L23)
- MYL6 (myosin light chain 6)
- TPT1 (tumor protein, translationally-controlled 1)
- RERE (arginine-glutamic acid dipeptide repeats)
- SRRM2 (serine/arginine repetitive matrix 2)
- HNRNPD (heterogeneous nuclear ribonucleoprotein D)
- EIF4G1 (eukaryotic translation initiation factor 4 gamma 1)
- PPP6R3 (protein phosphatase 6 regulatory subunit 3)
- FUS (FUS DNA/RNA binding protein)
- CRIM1 (cysteine rich transmembrane BMP regulator 1)
- KRR1 (KRR1 small subunit processome component)
- HLA-A (major histocompatibility complex, class I, A)
- DNAJC5 (DnaJ heat shock protein family (Hsp40) member C5)
- EEF1G (eukaryotic translation elongation factor 1 gamma)
- TGM2 (transglutaminase 2)
- ALDH1A1 (aldehyde dehydrogenase 1 family member A1)
- HNRNPA1 (heterogeneous nuclear ribonucleoprotein A1)
- FLNA (filamin A)
- PLEC (plectin)
- PGK1 (phosphoglycerate kinase 1)
- TRIO (trio Rho guanine nucleotide exchange factor)
- ANKRD11 (ankyrin repeat domain 11)
- EIF3A (eukaryotic translation initiation factor 3 subunit A)
- OLR1 (oxidized low density lipoprotein receptor 1)
- DRAP1 (DR1 associated protein 1)
- CELF2 (CUGBP Elav-like family member 2)
- PTPRF (protein tyrosine phosphatase receptor type F)
- DST (dystonin)
- HIVEP2 (HIVEP zinc finger 2)
- RPS3 (ribosomal protein S3)
- HMGA2 (high mobility group AT-hook 2)
- NHSL1 (NHS like 1)
- EIF4H (eukaryotic translation initiation factor 4H)
- ROBO2 (roundabout guidance receptor 2)
- RPL13A (ribosomal protein L13a)
- WDR43 (WD repeat domain 43)
- ASPH (aspartate beta-hydroxylase)
- SYNCRIP (synaptotagmin binding cytoplasmic RNA interacting protein)
- SRSF1 (serine and arginine rich splicing factor 1)
- GASK1B (golgi associated kinase 1B)
- LOC112694756 (uncharaterized LOC112694756)
- APP (amyloid beta precursor protein)
- UAP1 (UDP-N-acetylglucosamine pyrophosphorylase 1)
- ACTN4 (actinin alpha 4)
- EIF4A1 (eukaryotic translation initiation factor 4A1)
- UBR4 (ubiquitin protein ligase E3 component n-recognin 4)
- FTH1 (ferritin heavy chain 1)
- KPNB1 (karyopherin subunit beta 1)
- TSPAN9 (tetraspanin 9)
- TM4SF1 (transmembrane 4 L six family member 1)
- PDCD6 (programmed cell death 6)
- LDHA (lactate dehydrogenase A)
- TENM3 (teneurin transmembrane protein 3)
- PRRC2A (proline rich coiled-coil 2A)
- DNMT1 (DNA methyltransferase 1)
- MAD1L1 (mitotic arrest deficient 1 like 1)
- NUMA1 (nuclear mitotic apparatus protein 1)
- PGGHG (protein-glucosylgalactosylhydroxylysine glucosidase)
- GNPDA1 (glucosamine-6-phosphate deaminase 1)
- GANAB (glucosidase II alpha subunit)
- RPL3 (ribosomal protein L3)
- AXIN2 (axin 2)
- MTCL1 (microtubule crosslinking factor 1)
- SUPT5H (SPT5 homolog, DSIF elongation factor subunit)
- DENND5A (DENN domain containing 5A)
- MYH9 (myosin heavy chain 9)
- PPP1R15A (protein phosphatase 1 regulatory subunit 15A)
- KRT8 (keratin 8)
- MSI2 (musashi RNA binding protein 2)
- GNB1 (G protein subunit beta 1)
- TCOF1 (treacle ribosome biogenesis factor 1)
- ANXA2 (annexin A2)
- NFE2L1 (NFE2 like bZIP transcription factor 1)
- NCOR2 (nuclear receptor corepressor 2)
- CUBN (cubilin)
- CTDSP2 (CTD small phosphatase 2)
- RPL37 (ribosomal protein L37)
- ACTG1 (actin gamma 1)
- NONO (non-POU domain containing octamer binding)
- NSD2 (nuclear receptor binding SET domain protein 2)
- HDAC4 (histone deacetylase 4)
- EGR1 (early growth response 1)
- ECT2 (epithelial cell transforming 2)
- PKM (pyruvate kinase M1/2)
- IFIH1 (interferon induced with helicase C domain 1)
- INTS6 (integrator complex subunit 6)
- FGFR1 (fibroblast growth factor receptor 1)
- PER1 (period circadian regulator 1)
- AKAP12 (A-kinase anchoring protein 12)
- RPL35A (ribosomal protein L35a)
- HNRNPU (heterogeneous nuclear ribonucleoprotein U)

Decreased expression (100):
- GAPDH (glyceraldehyde-3-phosphate dehydrogenase)
- SEMA3A (semaphorin 3A)
- MMP12 (matrix metallopeptidase 12)
- RPS2 (ribosomal protein S2)
- AREG (amphiregulin)
- SLC2A3 (solute carrier family 2 member 3)
- JMJD1C (jumonji domain containing 1C)
- NIPBL (NIPBL cohesin loading factor)
- TXNRD1 (thioredoxin reductase 1)
- SLC38A2 (solute carrier family 38 member 2)
- VMP1 (vacuole membrane protein 1)
- ANKRD12 (ankyrin repeat domain 12)
- CLTC (clathrin heavy chain)
- PDE4D (phosphodiesterase 4D)
- FTL (ferritin light chain)
- ZBTB20 (zinc finger and BTB domain containing 20)
- ITGB1 (integrin subunit beta 1)
- USP34 (ubiquitin specific peptidase 34)
- ACTR2 (actin related protein 2)
- DCBLD2 (discoidin, CUB and LCCL domain containing 2)
- PRKCI (protein kinase C iota)
- ANKHD1 (ankyrin repeat and KH domain containing 1)
- STARD4 (StAR related lipid transfer domain containing 4)
- ZNF804A (zinc finger protein 804A)
- RTN4 (reticulon 4)
- DPYD (dihydropyrimidine dehydrogenase)
- IL6ST (interleukin 6 cytokine family signal transducer)
- TMEM41B (transmembrane protein 41B)
- EXOC6B (exocyst complex component 6B)
- ERRFI1 (ERBB receptor feedback inhibitor 1)
- FBXO11 (F-box protein 11)
- SEMA3C (semaphorin 3C)
- PREPL (prolyl endopeptidase like)
- TAS2R14 (taste 2 receptor member 14)
- PLEKHA5 (pleckstrin homology domain containing A5)
- HSP90B1 (heat shock protein 90 beta family member 1)
- TASOR2 (transcription activation suppressor family member 2)
- NUCKS1 (nuclear casein kinase and cyclin dependent kinase substrate 1)
- NFAT5 (nuclear factor of activated T cells 5)
- ANKRD17 (ankyrin repeat domain 17)
- MAP1B (microtubule associated protein 1B)
- FXR1 (FMR1 autosomal homolog 1)
- GOLGB1 (golgin B1)
- RAB10 (RAB10, member RAS oncogene family)
- RAB1A (RAB1A, member RAS oncogene family)
- ZNF292 (zinc finger protein 292)
- BIRC2 (baculoviral IAP repeat containing 2)
- CAMKMT (calmodulin-lysine N-methyltransferase)
- NKTR (natural killer cell triggering receptor)
- P4HA1 (prolyl 4-hydroxylase subunit alpha 1)
- AP3B1 (adaptor related protein complex 3 subunit beta 1)
- KIF5B (kinesin family member 5B)
- AP2B1 (adaptor related protein complex 2 subunit beta 1)
- TAF1D (TATA-box binding protein associated factor, RNA polymerase I subunit D)
- IPO7 (importin 7)
- ARL15 (ARF like GTPase 15)
- RPS6 (ribosomal protein S6)
- EIF4G3 (eukaryotic translation initiation factor 4 gamma 3)
- WNK1 (WNK lysine deficient protein kinase 1)
- SEC22A (SEC22 homolog A, vesicle trafficking protein)
- RO60 (Ro60, Y RNA binding protein)
- CPOX (coproporphyrinogen oxidase)
- MBNL1 (muscleblind like splicing regulator 1)
- ATP5F1B (ATP synthase F1 subunit beta)
- RPL12 (ribosomal protein L12)
- KTN1 (kinectin 1)
- EPHA6 (EPH receptor A6)
- KLHL24 (kelch like family member 24)
- U2SURP (U2 snRNP associated SURP domain containing)
- PCM1 (pericentriolar material 1)
- PIK3CA (phosphatidylinositol-4,5-bisphosphate 3-kinase catalytic subunit alpha)
- GNB4 (G protein subunit beta 4)
- BCAS3 (BCAS3 microtubule associated cell migration factor)
- EDN1 (endothelin 1)
- SMARCC1 (SWI/SNF related BAF chromatin remodeling complex subunit C1)
- HSPD1 (heat shock protein family D (Hsp60) member 1)
- LRBA (LPS responsive beige-like anchor protein)
- SMCHD1 (structural maintenance of chromosomes flexible hinge domain containing 1)
- WASF2 (WASP family member 2)
- XPO1 (exportin 1)
- GOLGA4 (golgin A4)
- CXADR (CXADR cell adhesion molecule)
- H1-0 (H1.0 linker histone)
- CCDC88A (coiled-coil and HOOK domain protein 88A)
- SETD5 (SET domain containing 5)
- G3BP2 (G3BP stress granule assembly factor 2)
- MGAT4C (MGAT4 family member C)
- PABPC1 (poly(A) binding protein cytoplasmic 1)
- AKAP9 (A-kinase anchoring protein 9)
- UBXN4 (UBX domain protein 4)
- ZSWIM6 (zinc finger SWIM-type containing 6)
- RSRC1 (arginine and serine rich coiled-coil 1)
- NPM1 (nucleophosmin 1)
- PAPOLA (poly(A) polymerase alpha)
- DHX36 (DEAH-box helicase 36)
- ANKIB1 (ankyrin repeat and IBR domain containing 1)
- CSNK1A1 (casein kinase 1 alpha 1)
- NIPSNAP2 (nipsnap homolog 2)
- SEC62 (SEC62 preprotein translocation factor)
- CNRIP1 (cannabinoid receptor interacting protein 1)
